PTGER4 knockdown 96h A549
Homo sapiens, Enrichr library L1000 Kinase and GPCR Perturbations

Set type: genes differentially expressed after knockdown, knockout, mutation or overexpression of the named gene
Resource: https://clue.io/

Up-regulated or higher (300):
RPL7A, DLGAP1, SLC35E2B, C3orf36, METTL22, RTCA, NFX1, C1orf105, CYP2U1, KCNMB3, MAPKAPK5, ADCY6, SUGP1, MGAT5, CHAT, ABCA11P, KPNA1, MYL4, SLC19A4P, HOXB8, ZNF710, ZSCAN32, EXOC7, SNX16, ASMTL-AS1,
AXIN1, SLC6A20, PGM5, TEX264, IL36R, MAT2A, ACR, TBC1D8, IFNA17, HPS1, PAX7, SLC49A3, CRISP1, SLIT3, SH2B1, SLC6A9, RGS11, ILF3, IFT38, ABRAXAS2, AKAP17A, ZSWIM1, SLC35E2A, TNNI3K, CST8,
PACC1, CCKAR, ZBTB40, HOXA2, IFNA21, TNFRSF8, PDCD6, GNAT1, R3HCC1L, AP4S1, CRYBB3, GFRA2, OR7E19P, OR2F1, ARMCX4, MUL1, MIF, ZNF24, KLRC4, MTF1, NEU2, SCN3B, SP3P, SZT2, ZFR2,
RRAGB, ZIM2, CDH9, ST6GALNAC2, MED25, ARHGEF11, TACR1, PARP11, RRN3P1, FASTKD2, CFAP74, HIF3A, POLR1C, SLC24A2, SLC9A3, COQ6, LOC100507424, PAX8, CEP162, PRDM9, MTNR1A, SNX13, TRAPPC2, GLRA2, MZF1,
RAB4B, SYF2, OR2B6, TAOK2, CEACAM3, ERN1, SLC39A9, ABT1, AFF2, RNASEH1, MRM1, ANKRD34C, TAF9, BTC, RNF25, STK38, SEMA7A, CARD14, OTUB1, IFNA10, GUCY2F, MAPK11, MOCS3, LFNG, TMEM59L,
ABHD6, ATG13, RPL8, TRIM26, HCFC1, PSMC2, TRD, ZNF764, MBTPS1, ZNF174, EXTL1, SMNDC1, OTOF, DNTTIP2, PKD1L1-AS1, ARL4D, PKDREJ, FAM204A, SLC8A1, KLHL25, CYLC1, MIR600HG, CNKSR2, UBR2, CEACAM4,
TMEM222, ARID5A, MAU2, LIM2, DMTN, SNORA21, EFR3B, MAD2L1BP, MC2R, MC3R, PPRC1, NPR2, AGTR2, CSNK1D, TMC7, ACTR1A, HLCS, ZKSCAN5, NOP14, ASMT, ERICH1, CAB39L, C1orf159, TNPO2, PAFAH1B2,
MAN2C1, MIER2, PIAS1, CCDC87, GAB1, WAPL, NOS1, PBX2, BAIAP2L2, ASIC3, RFX3, CTDSPL, IKZF1, HS3ST3B1, PLXNB1, LINC01963, PMS2P4, ACTL8, NEUROD2, QSER1, FKBPL, TNK2, ZNF324B, PCDHGA1, NR2F6,
RPL10, CRHR1, MTOR, SLC2A4, MAP3K7, FLAD1, LGALS13, STK10, SP4, TRIM10, TP63, ZNF3, PDCD1LG2, TSC1, KCNIP2, OR7A17, LTC4S, UMPS, ATP6V1C1, KLF17P1, XIAP, GPALPP1, C6orf15, C5AR2, NDST1,
GJB4, ALPG, NPY2R, BMP3, EDRF1, LOC155060, TSPAN2, SPMAP2, WDR55, MARK2, TTC39A, SIK2, TRMO, SCIN, PHKG2, BRS3, C14orf93, GAGE1, CNOT4, GPR45, RORB, UBE4B, SAG, PFDN6, LUZP4,
HCCS, ADRA1D, RPS6, ADCYAP1R1, PHF2, TMEM70, RNF8, LRCH1, CEP41, PTPRU, CAV3, MSL3, FGF7, MYF5, EZH1, DCTN4, GFRA4, LILRP2, GPATCH3, MAX, MRPL20, ACVR1B, MYLK3, HIGD1B, LY6G6E,
ERMAP, HOXC11, ADAMTS8, H2BC3, ST8SIA4, FASLG, GATA1, ZNF75D, SIGLEC5, OR1E1, FBXO9, WWC2, SNTB1, KCNC1, KLHL18, MAPK8, LIPE, PRPF3, MYL5, SH3TC2, TRIM27, SNRNP70, LOC730227, YIPF1, HEXA-AS1

Down-regulated or lower (300):
ABCB11 ABO ACADS ACAP2 ACO1 ACRV1 ACTG1 ADAM2 ADCY10 ADRA1A AGFG2 AMELY AMN AOC4P APAF1 APOC4 ARHGAP10 AURKC AZGP1P1 BIRC5 BLMH BLTP3B BMP8B BRCA2 BRF1
BTBD7 CABP5 CACNA1G CASR CCL24 CCL27 CDKL5 CDX4 CELA2A CENPO CEP152 CFL1 CHRNB4 CHST8 CIITA CLCNKB CNGB1 CNGB3 CNNM1 COL13A1 COTL1 COX10 CRACDL CRHR2 CRYBB2P1
CRYGC CSNK1G1 CYP1A2 CYP3A43 CYP4F2 CYTH3 DAPK3 DBP DEF6 DHODH DKFZP434A062 DOC2B DPYSL4 DRG2 E2F1 EEA1 EEF1G EHMT1 ELF2 ENTPD2 ERN2 FAM13C FAM86C1P FBXL8 FBXO21
FBXO24 FCGR1A FCN2 FETUB FGF8 FOXE3 FOXN1 FOXP3 FSHR FTCD FZR1 GAN GDF2 GDNF GFER GGA2 GH2 GHSR GIT2 GLP1R GLRA1 GMEB1 GNAS GNAT3 GNL3LP1
GOLGA2P5 GPATCH4 GPR135 GPR137 GPR27 GPR31 GPR37L1 GPR75 GRIN2B GRIN2C GRTP1 GSN-AS1 GTF2A1 GUCA1B H2BC11 H4C13 HERC3 HES2 HOXB3 ICA1 IFNA2 IGH IGHG1 IGLV6-57 IL27RA
IL5RA IRS4 ITGB1 ITPK1 JAK3 JPT2 KCND2 KDM4C KDM4D KLHL35 KLK15 KPLCE KRT3 KRT8 KRT84 KSR1 LAMB4 LINC01711 LMX1B LOC100127886 LPAL2 LPAR4 LRAT LRRC75B LRRN2
LTBP4 MAFK MASP1 MASP2 MATN4 MBL1P MMP11 MMP16 MMP17 MOGAT2 MTHFR MYDGF MYH15 MYO10 NCAPH2 NCKIPSD NCOR1 NECTIN1 NENF NEURL1 NF2 NIN NIPSNAP1 NMUR1 NOP14-AS1
NPPB NR1I3 NTN3 NUDT7 NUP88 NUP93 OGG1 OPN1SW OPRL1 PARD6A PARP1 PCDHB17P PCDHGB6 PCYT1B PDX1 PELP1 PFKL PHLDB1 PICK1 PKD2L2 PLK4 PML POM121 POU3F4 PPARA
PPY2P PRDM4 PRO2964 PROZ PYGO1 QTGAL RAB11FIP5 RAB30 RAB40C RBMS2 RCAN3 REL RFC1 RGS12 RGS19 RHBG RNPS1 RPS29 RPS2P45 RRP1B RTEL1 RUNX2 SARDH SBNO1 SEC24D
SELPLG SH3BP2 SH3GL1 SHBG SIX5 SLC10A1 SLC12A4 SLC15A1 SLC22A6 SLC22A7 SLC22A8 SLC26A1 SLC34A1 SLC5A5 SLC9A5 SLCO5A1 SMC4 SMG6 SPACA1 SPAG5 SPATA31C2 SPPL2B SPTBN2 SRPX2 SSTR5
STAU1 STUB1 SYNJ2 SYT5 TBC1D1 TBX10 TCHH TCP11 TEDAR TEX13A THAP3 TIMELESS TMEM238L TONSL TOP3A TRIM17 TRPM3 TSKS TSPAN9 TSR3 TTC38 TTLL12 TTPA TUB TULP1
TXNRD2 UBA6 UBTD1 UGDH UNC93A VDR VHL VIM WNT3 WRAP53 WRNIP1 XPNPEP1 XYLB ZBP1 ZBTB7C ZGPAT ZNF132 ZNF208 ZNF442 ZNF460 ZNF507 ZNF821 ZP2 ZSCAN12 ZSCAN2
